Gene list: LJP009 HEPG2 24H-ZM-447439-1.11
Species: Homo sapiens
Database: Enrichr library LINCS L1000 Chem Pert
Set type: genes differentially expressed after treatment with a drug or compound
Resource: https://clue.io/

Up-regulated or higher (33):
- MX2 (MX dynamin like GTPase 2)
- TNFRSF10B (TNF receptor superfamily member 10b)
- LAPTM4B (lysosomal protein transmembrane 4 beta)
- RBMS1 (RNA binding motif single stranded interacting protein 1)
- PRAME (PRAME nuclear receptor transcriptional regulator)
- TNFRSF21 (TNF receptor superfamily member 21)
- MMP7 (matrix metallopeptidase 7)
- SCGB1A1 (secretoglobin family 1A member 1)
- HERC6 (HECT and RLD domain containing E3 ubiquitin protein ligase family member 6)
- RPS27L (ribosomal protein S27 like)
- CYP4B1 (cytochrome P450 family 4 subfamily B member 1)
- IFI44 (interferon induced protein 44)
- CPM (carboxypeptidase M)
- CDC42 (cell division cycle 42)
- IFIT1 (interferon induced protein with tetratricopeptide repeats 1)
- CDKN1A (cyclin dependent kinase inhibitor 1A)
- PGGHG (protein-glucosylgalactosylhydroxylysine glucosidase)
- ADAM10 (ADAM metallopeptidase domain 10)
- NGRN (neugrin, neurite outgrowth associated)
- NEBL (nebulette)
- IFI44L (interferon induced protein 44 like)
- SESN1 (sestrin 1)
- ISG15 (ISG15 ubiquitin like modifier)
- TRIM22 (tripartite motif containing 22)
- HEY1 (hes related family bHLH transcription factor with YRPW motif 1)
- UBQLN2 (ubiquilin 2)
- AQP3 (aquaporin 3 (Gill blood group))
- HOXA5 (homeobox A5)
- MRPS16 (mitochondrial ribosomal protein S16)
- NEFL (neurofilament light chain)
- HPGD (15-hydroxyprostaglandin dehydrogenase)
- FOLR1 (folate receptor alpha)
- LPL (lipoprotein lipase)

Down-regulated or lower (42):
ABAT, ALDH1A1, ASS1, C1R, C7, CCND2, CFH, CMAHP, COMP, CXCL9, EPS8, FGL2, GRB14, GSTA1, HLA-DPA1, HLA-DPB1, HLA-DQA1, HLA-DRB1, HTRA1, IFI30, IGF1, IGHD, IGHM, IL1R2, JMJD6,
MFAP5, MYB, MYH11, NPTX2, PID1, PKP2, PLA2G2A, POU2AF1, PRDX2, RARRES2, RECQL, SERPINE2, THBS4, TMEM176A, TMEM176B, WDR7, XIST
